Set: MGS583 Human myocardium ischemic cardiomyopathy after Heartmate I v before GSE21610
Species: Homo sapiens
Database: Enrichr library SysMyo Muscle Gene Sets
Study: GSE21610
Set type: genes differentially expressed in disease samples or models against controls
Resource: http://sys-myo.rhcloud.com/

Up-regulated or higher (173):
ABCG2, AC003986.5, AC083843.1, ACSS3, ADGRB3-DT, AGL, AHCTF1, AHSA2P, AMD1, ANKRD2, ANKRD33B, ANXA2P2, AP000696.2, ARGLU1, ARSL, ATG14, ATOH8, ATP11A, ATP5PD, BEX1, BMP2, BRINP2, BTG2, C1orf52, CBR4,
CC2D1B, CCN5, CD274, CDH13, CDH19, CEP192, CFAP298-TCP10L, CHKA, CLK2, CLMN, COQ3, CREB3L4, CSRNP1, CWF19L2, DACT2, DENND4C, DHTKD1, DLK2, DPY19L2, EFNA1, EIF4A2, ELF1, EMILIN3, ERRFI1, ETFDH,
EXOC8, FASTKD3, FCGR3B, FLT1, FOXN2, GADD45G, GAS5, GBA2, GGACT, GNE, GPCPD1, GRAMD2B, GRB7, H2BC15, HEY1, HNRNPA2B1, ICE1, ID1, IDO1, IER5, IGSF9B, IL13, IP6K2, KHDC4, KHNYN,
LINC00544, LINC01186, LINC01551, LINC02580, LNX1, LPIN1, MDH1B, METTL18, MIR29B2CHG, MRPS9, MYBPC3, MYO16, MYO5C, MZT2B, NANS, NTAQ1, NTSR1, NUDT12, NUP35, OARD1, PALD1, PAN2, PAXIP1-DT, PCID2, PDE7A,
PDGFRL, PDK4, PKP2, PNLIPRP1, POLR1E, PRDM12, PRMT3, PWWP3B, RAB40C, RBM28, RCBTB1, REEP1, RNLS, RP1-102K2.8, RP1-187B23.1, RP11-111I12.1, RP11-152L7.2, RP11-156E6.1, RP11-404F10.2, RP11-434E6.2, RP11-447M12.3, RP11-448G15.3, RP11-637A17.2, RP3-332B22.1, RP5-1118D24.2,
SCIMP, SLC1A3, SLC25A30, SLC25A33, SLC25A45, SLC26A9, SLC27A6, SLC31A2, SLC8A1-AS1, SNHG1, SORCS2, SRBD1, SRSF3, SRSF6, SS18L1, SYT13, TBPL1, TIPARP, TMEM71, TOMM7, TRMT11, TRUB1, TSC1, TTPAL, TUBE1,
TXNIP, TXNL4B, UPF3B, UQCRB, URB2, USP53, YTHDC2, ZFAND5, ZMYM1, ZNF2, ZNF256, ZNF518A, ZNF57, ZNF610, ZNF708, ZNF75A, ZNF767P, ZNF776, ZNF823, ZNF844, ZNF91, ZSCAN22, ZSCAN25
